Organism: Rattus norvegicus
Source: Enrichr library DrugMatrix
Set type: genes differentially expressed in rat or human cells and tissues after a compound
Resource: https://ntp.niehs.nih.gov/drugmatrix/

Up-regulated or higher (368):
Cltrn, Mpc1, Cycs, Abi1, Hnrnpk, Cct2, Tgoln2, Vdac3, Etnk1, Ripk4, Mgst1, Apcs, Furin, Egf, Tceal9, Atp5mc2, Mtmr6, Ran, Rpl6, Cox5a, Ibsp, Gpm6a, Popdc2, Xpo1, Acadl,
Cxcl12, Ces1c, Vmp1, Auh, Hnrnpm, Tuba1b, Tmem252, Cs, Osbpl9, Nae1, Pdcd6ip, Lmcd1, Gstm1, Gsta3, Mrpl27, Ube2b, Sert1, Cfl1, Slc15a1, Nr1h2, Os9, Unc93b1, Rps7-ps20, Slc13a2, Dusp7, Acox1,
G6pc1, Tmed2, Ndufa10l1, Atp5f1c, Gsr, Ggh, Tsc22d3, Nfe2l2, Bckdhb, Upb1, Rps3a, Atp5mc1, Ppm1f, Cmbl, Snrpel1, Pts, Brk1, Fyttd1, Pon2, Son, Zc3h15-ps3, Galnt11, Comt, Sarnp, Tmbim6,
Enpep, Spcs3, Rpl10, Rps10, Stmn1, Cr1l, Gclm, Krcc1, Slco1a8, Ncbp1, Cnn3, Rab11a, Slc7a12, Zfp36, Hif1a, Hdac6, Ndel1, Sod1, Glod5, Slco1a1, Tprkb, Smim7, Pop5, Rbm39, Gpx3,
Prkar1a, C1qbp, Nek7, Atp5po, Cstb, Ndufs2, Hspbap1, Atp6v1f, Defb1, Pgrmc1, Gatm, Sod2, Zfp638, Sult1c2a, Cldnd1, Dcn, Spp2, Shmt2, Rbm8a, Psat1, Pdk2, Ivns1abp, Rbp1, Hspa8, Get4,
C1h11orf58, Lrpprc, Hmgb1, Ndfip1, Ccn2, Pfdn5, Mrpl53, Fmc1, Plac8, Dlat, Fh, Spag9, Irak1, Rbbp7, Timm10, Slc30a9, Hsd17b10, Atp5mf, Tmem11, Fuca1, Vps29, Serp1, Bpnt1, Rps8, Emc3,
Chdh, Aldh3a2, Smndc1, Lactb2, Chchd3, Dstn, Nrep, Fahd2a, Coq3, Mdh2, Plpbp, Skic8, Plaat3, Psmd11, Rpl29, Hspa5, Hypk, Pcca, Slc25a3, Psma6, Ndufv2, Dao, As3mt, Per1, Rab5if,
Tbce, Tceal8, Use1, Ptcd3, Ugp2, Tmem222, Stk10, Rfk, Pacc1, Fmo3, Pitpnb, Spp1, Gal, Mcrip2, Lrp2, Selenow, Lamp2, Retreg1, Ndufs6, Gchfr, Dcxr, Itprid2, Sub1, Swi5, Gusb,
Depp1, Psma5, Dnaja2, Clcc1, Ciao2b, Stmp1, Cltc, Lgalsl, Anxa1, Pfdn2, Calb1, Nme2, C1qa, Clic5, Herpud1, Ephx1, Cept1, Araf, Arf4, Ndufb7, Nt5e, Tbc1d10a, Memo1, Hspe1, Mtarc2,
Sdcbp, Ndrg1, Txndc12, Arl6ip5, Rbis, Pmpca, Bbs2, Hadhb, Cdc50a, Pdcd2, Etfb, Klk1b3, Rab5a, Gstp1, Bzw1, Mif, Ybx1, Aadat, Gclc, Gpc4, Pgcka1, Rpl32, Pgk1, Bcl7c, Plcg1,
Ankrd13c, Rin2, Prdx1, Nudt4, Selenoh, Prdx2, Erlin1, Tyrobp, Slc22a1, RGD1565889, Polr2f, Col4a5, Nnt, Col6a3, Gnpnat1, Tm9sf2, Nit2, Ltap1, Fcgrt, Nherf1, Timm23, Gadd45a, Stard10, Pck1, Acsl3,
Atf3, Zfp354a, Selenof, Rps20, Tmem150a, Rnf130, Hnmt, Lypla1, Sephs2, Ifngr1, Nptn, Fbp1, Cdo1, Derl1, Uqcrh, Ifrd1, Rps6, Gk, Ctsd, Rpl13a, Akr1a1, Uqcrc2, Pcbp4, Rida, Ppcs,
Rsl1d1, Hdip1, Clta, Akr7a3, Gmfg, Dhtkd1, Dio1, Tpt1, Stt3b, Fah, Ppfibp1, Fbxw5, Bex3, Itgb1, Psme1, Rps5, Ewsr1, Pdia3, Ndufb8, Mgp, Polr2g, Kcna2, Atp5pb, Slc22a12, Usp14,
Rpsa, Ctsl, UGT1A6, Mob4, Pnrc1, Khdc4, Umod, Calm2, Cpeb4, Dock8, Rheb, Rps17, Scrn2, Rab6a, Cox7b, Tomm20, Cand1, Kdelr2, Ppp1cc, Acat1, Eci3, Usp33, Utp3, Crem, Ywhae,
Nifk, RGD1564906, Chpt1, Dnajc15, Atp5f1a, Eif2s2, Glrx3, Gsta2, Bcap31, Gpx2, Cd63, Lyz2, Plekhb2, Mmp14, Stradb, Rpl35a, Tsc22d1

Down-regulated or lower (232):
Pklr, Gars1, LOC302085, Bkgd, Nlgn2, Hmga2, Stard7, Tspan3, Grpel1, Btbd2, Manba, Smpd1, Mrpl10, Kmo, Mbd3, Tmem176a, Rtl8a, Mrps16, Babam1, C5h1orf50, Lgals3bp, Gda, Mpp1, Ndufb5, Agxt2,
Igfbp2, Tcp1, Sdhd, Khk, Slc3a1, Cd74, Espn, Ppp2ca, Slc22a2, Cisd1, Ltbp4, Txn1, Slc6a18, Ube2z, Hao2, Macrod1, Pmvk, Hmgn1, Nap1l4, Baat, Mesd, Atp5mc3, Calml4, Rpl23, Copb2,
Pttg1ip, Proc, Abhd14b, Ethe1, Ttc1, Xylb, Slc4a4, Rps19, Itm2c, Atp6v1c1, Grn, Zbtb7a, Epcam, Atp9b, Dhrs1, Cox19, Fbxo9, Clcnka, Odc1, Ccdc47, Msrb1, Tmlhe, Sf3b2, Gstt3, Rpl12,
Chmp5, Dpp7, Rufy3, Maf, Pals1, Grhpr, Csde1, Kgd4, Prodh2, Usp5, Clic4, Glul, Ctsh, Rnf10, LOC100125365, Osgin1, Glyatl2, G0s2, Wdr83os, Hbs1l, Nfib, Dst, Pccb, Otud4, Calm3,
Rps11, Adss2, Pkig, Septin4, Mrpl28, Timm8a1, Ldha, Apoe, Gnb1, C13h1orf116, St3gal6, Smagp, Ldhd, Cndp1, Adam15, Cbx6, Tor1aip1, Copz1, Tff3, Prph, Psmb4, Pecr, Iah1, Nop53, Eif4g2,
Micos10, Eef1b2, Rpl39, Acy1, Anpep, Slc6a8, Cotl1, Plpp3, Tmem50b, Fth1, Psmd4, Tmem256, Inmt, Ctdsp1, Tns1, Manbal, Rarres2, Igfbp5, RGD1561181, Cnpy3, Sparc, Ndufs7, Sdhb, HIST1H4B, Eif5,
Ppp1r1a, Mpnd, Adora3, Zfp36l1, Mrpl16, Nit1, Camk2n1, Tmem147, Ndufa5, Eps8, Mrfap1, Idh3g, Gng13, Taldo1, Wbp2, Sft2d2, Pyroxd2, Hrg, Tst, Atp1b1, Slc29a3, Zfand6, Tor1b, Bsg, Acss2,
Tmt1a, Lamp1, Lhpp, Banf1, Anapc15, Kdelr1, Coa5, Wfdc2, Mrps5, Slc17a5, Maf1, Slc22a18, Larp4b, Tmpo, Trappc1, Nptxr, Tubb4b, Nudt16l1, Trim28, Ndufaf8, Cxxc5, Degs1, Fbln5, Tprg1l, Inhbe,
Rnpep, Timm17a, Lrpap1, Churc1, Cnppd1, Ddx24, Atp5f1d, Mrps12, Plbd2, Unc50, Rere, Pnpla2, S100a1, Prss8, Alas2, Med25, Mrps25, Rhoa, Cryz, G6pd, Hcfc1r1, Clp1, Ptpro, Oplah, Fmo1,
Pgap6, Jup, Fcf1, Hk1, PTHR1, C13h1orf115, Gc

Gene set: Cefotaxime-1000 mg/kg in Saline-Rat-Kidney-1d
